Gene list: CPC005 A375 6H-gsk-3 inhibitor ii-10.0
Species: Homo sapiens
Database: Enrichr library LINCS L1000 Chem Pert
Set type: genes differentially expressed after treatment with a drug or compound
Resource: https://clue.io/

Up-regulated or higher (64):
ABAT ACOX1 ADCY2 ADD3 ADH5 ANP32A AP2S1 ARHGAP35 ARHGEF3 ASRGL1 ATG4A ATP11A ATP6V0E1 BID C2CD5 C5 CALY CBLL1 CDH3 CDHR1 CHRNA9 COL8A2 CPA4 CYB5B CYP2W1
DKFZP434A062 DNAH9 DNAJC9 DRD2 DYNC2LI1 DYRK1B FADS1 FBXO9 GABBR2 GPX1 GRID2 HEMK1 HLF HSD17B11 JUN L1CAM L1TD1 MAIP1 MNAT1 NOS2 NQO2 PLXNA1 PPARG PPP1R14B RAP2C
RPA1 RPL18 RRAGA RREB1 SIKE1 SLC22A1 SLC27A3 SLC3A2 SNCA SPINK2 SSTR3 THAP11 TRIM13 UBE2C

Down-regulated or lower (20):
ADAR, BCAT1, C2orf68, CASP6, CCHCR1, CDC14B, CDC25B, CDK10, CYB5B, DBI, DYNLT3, ENPP1, GAPDH, HSPH1, IFT122, IGHM, KAZALD1, KDM3A, PIK3R3, PRKAR1A
